Organism: Homo sapiens
Source: Harmonizome dataset Tahoe Therapeutics Tahoe 100M Perturbation Atlas
Set type: drug perturbation
Association: gene-drug perturbation associations by differential expression of gene following drug perturbation
Measurement: gene expression by RNA-seq

Increased expression (100):
- FAT1 (FAT atypical cadherin 1)
- EEF1G (eukaryotic translation elongation factor 1 gamma)
- FTH1 (ferritin heavy chain 1)
- PGK1 (phosphoglycerate kinase 1)
- GAPDH (glyceraldehyde-3-phosphate dehydrogenase)
- EEF2 (eukaryotic translation elongation factor 2)
- MUC5AC (mucin 5AC, oligomeric mucus/gel-forming)
- LDHA (lactate dehydrogenase A)
- PKM (pyruvate kinase M1/2)
- MUC5B (mucin 5B, oligomeric mucus/gel-forming)
- FLNB (filamin B)
- MUC6 (mucin 6, oligomeric mucus/gel-forming (gene/pseudogene))
- CD55 (CD55 molecule (Cromer blood group))
- SRRM2 (serine/arginine repetitive matrix 2)
- LOC112694756 (uncharaterized LOC112694756)
- MUC13 (mucin 13, cell surface associated)
- ANTXR2 (ANTXR cell adhesion molecule 2)
- ONECUT3 (one cut homeobox 3)
- PHLDA1 (pleckstrin homology like domain family A member 1)
- FOXO1 (forkhead box O1)
- SPTBN1 (spectrin beta, non-erythrocytic 1)
- MYO1E (myosin IE)
- SLC7A11 (solute carrier family 7 member 11)
- CEMIP (cell migration inducing hyaluronidase 1)
- SLC2A1 (solute carrier family 2 member 1)
- CLTC (clathrin heavy chain)
- CDH17 (cadherin 17)
- MPRIP (myosin phosphatase Rho interacting protein)
- ANKRD17 (ankyrin repeat domain 17)
- LMO7 (LIM domain 7)
- H1-0 (H1.0 linker histone)
- MYH9 (myosin heavy chain 9)
- SLCO1B3 (solute carrier organic anion transporter family member 1B3)
- CCNL1 (cyclin L1)
- EXT1 (exostosin glycosyltransferase 1)
- NCOR2 (nuclear receptor corepressor 2)
- EIF4G2 (eukaryotic translation initiation factor 4 gamma 2)
- UBR4 (ubiquitin protein ligase E3 component n-recognin 4)
- MED13 (mediator complex subunit 13)
- GSK3B (glycogen synthase kinase 3 beta)
- ACTN4 (actinin alpha 4)
- GANAB (glucosidase II alpha subunit)
- PRSS3 (serine protease 3)
- RPS2 (ribosomal protein S2)
- BNIP3 (BCL2 interacting protein 3)
- MACF1 (microtubule actin crosslinking factor 1)
- MXD1 (MAX dimerization protein 1)
- BIRC6 (baculoviral IAP repeat containing 6)
- MON2 (MON2 regulator of endosome-to-Golgi trafficking)
- SLC38A2 (solute carrier family 38 member 2)
- FBXW7 (F-box and WD repeat domain containing 7)
- PLXNB2 (plexin B2)
- NEBL (nebulette)
- RNF43 (ring finger protein 43)
- DNM2 (dynamin 2)
- SREBF2 (sterol regulatory element binding transcription factor 2)
- HMGA1 (high mobility group AT-hook 1)
- RCOR1 (REST corepressor 1)
- ARHGAP26 (Rho GTPase activating protein 26)
- YARS1 (tyrosyl-tRNA synthetase 1)
- GPCPD1 (glycerophosphocholine phosphodiesterase 1)
- PTPRE (protein tyrosine phosphatase receptor type E)
- VDR (vitamin D receptor)
- CYP3A5 (cytochrome P450 family 3 subfamily A member 5)
- BMP4 (bone morphogenetic protein 4)
- ERGIC1 (endoplasmic reticulum-golgi intermediate compartment 1)
- FLNA (filamin A)
- TMEM45B (transmembrane protein 45B)
- RPL17-C18orf32 (RPL17-C18orf32 readthrough)
- TTC3 (tetratricopeptide repeat domain 3)
- SAMD4A (sterile alpha motif domain containing 4A)
- P4HB (prolyl 4-hydroxylase subunit beta)
- ZFP36L2 (ZFP36 like 2 zinc finger CCCH-type)
- MICAL2 (microtubule associated monooxygenase, calponin and LIM domain containing 2)
- SLC6A4 (solute carrier family 6 member 4)
- PRPF8 (pre-mRNA processing factor 8)
- FBXO34 (F-box protein 34)
- NBAS (NBAS subunit of NRZ tethering complex)
- ZFAND3 (zinc finger AN1-type containing 3)
- RPL13A (ribosomal protein L13a)
- GAREM1 (GRB2 associated regulator of MAPK1 subtype 1)
- SF1 (splicing factor 1)
- RPL4 (ribosomal protein L4)
- KCNK1 (potassium two pore domain channel subfamily K member 1)
- PNISR (PNN interacting serine and arginine rich protein)
- ABCC3 (ATP binding cassette subfamily C member 3)
- RAB10 (RAB10, member RAS oncogene family)
- TAF1D (TATA-box binding protein associated factor, RNA polymerase I subunit D)
- ARHGAP32 (Rho GTPase activating protein 32)
- CTSB (cathepsin B)
- PTPN12 (protein tyrosine phosphatase non-receptor type 12)
- TENT5A (terminal nucleotidyltransferase 5A)
- PUM2 (pumilio RNA binding family member 2)
- TGFBR2 (transforming growth factor beta receptor 2)
- CD44 (CD44 molecule (IN blood group))
- ARHGAP21 (Rho GTPase activating protein 21)
- ST3GAL4 (ST3 beta-galactoside alpha-2,3-sialyltransferase 4)
- SGMS1 (sphingomyelin synthase 1)
- CEACAM5 (CEA cell adhesion molecule 5)
- DDB2 (damage specific DNA binding protein 2)

Decreased expression (100):
PTMA, TMSB10, HSP90B1, HSPA5, HSP90AB1, EZR, FTL, TPT1, HSP90AA1, ATP1B1, TPM4, TXNIP, NPSR1, HSPD1, RPS8, NDRG1, RPS12, ITGB1, RPL31, GPRC5A, RPS3, AHNAK, RPS6, S100A10, CALM1,
YWHAZ, YBX1, FOS, NALF1, ARL6IP1, RPL5, NPM1, RPS24, MLEC, SLC12A2, CANX, RPS17, RPS27A, VCL, PDIA6, GPHN, RPL7A, ITGA6, PERP, RPS19, RPL32, P4HA1, HSPA9, RPL19, RPLP1,
FHIT, RPL12, DSTN, CALM2, RPL37A, RPLP2, FNBP1L, RPL21, NUCKS1, BCAT1, IER3, EPCAM, RPL26, ANXA1, HILPDA, ENO1, DDIT4, ITPR2, SYNE2, RPS25, AGR2, JUN, MXI1, DIAPH2, JMJD1C,
TFG, CBX3, MATR3, RPS5, TAX1BP1, PCM1, HNRNPA2B1, RSL1D1, LMNA, EIF1, UQCRQ, TES, YWHAB, RYBP, IMMP2L, DSPP, DEK, HNRNPH1, CCNY, TMSB4X, SEPTIN7, KPNB1, PDE4D, ERRFI1, KTN1

Set: Pimozide_LS 180
Pimozide perturbation in LS 180 cell line (Tahoe Therapeutics)
